Set: CPC014 HA1E 6H-BRD-A52193669-10.0
Species: Homo sapiens
Database: Enrichr library LINCS L1000 Chem Pert
Set type: genes differentially expressed after treatment with a drug or compound
Resource: https://clue.io/

Up-regulated or higher (54):
AAK1, ADM, ANK1, APOOL, AURKA, BMAL1, C5, CCND2, CD44, CDC40, CORIN, CORO1A, DICER1, DNAH3, DNTTIP2, DTNA, ESR1, FOXC2, GUF1, H4C4, HAVCR1, HEMK1, HSP90B1, HSPH1, IQSEC3,
ITCH, JMJD7, KCND3, KIF18B, LDAH, MELK, MIF, NPC1, NPEPL1, NR0B1, NR0B2, NR4A2, PHGDH, PPP1R7, PTMA, REEP4, RGS9, RPA1, SMYD3, TBC1D1, URI1, UTP14A, WASHC3, ZKSCAN5, ZNF10,
ZNF586, ZSCAN5A, ZSWIM1, ZWINT

Down-regulated or lower (40):
ABCE1, ALOX5AP, ALPG, API5, APOC4, ASGR2, AVIL, BABAM2, BRCA2, CACNA1I, CACNB1, CACYBP, CALM1, CAPN1, CAPNS1, CAPRIN1, CCDC33, CLN3, COX7A2, CPNE6, CRB1, CST6, CUL4A, DUSP4, FPR3,
GAR1, GNB1, HOXA6, HPCAL4, IFT81, KDSR, KRT8P12, L1CAM, PPP2R3C, RAB27A, RNH1, SLC4A5, ST6GALNAC2, TP53BP1, XPNPEP3
